Set: AF-80-QK39_0.1uM
Species: Homo sapiens
Database: Harmonizome dataset NIBR DRUG-seq U2OS MoA Box Gene Expression Profiles
Description: Dose=0.1uM, Diphenidol, Muscarinic M3 Receptor Ligands;Muscarinic M4 Receptor Ligands;Muscarinic M1 Receptor Ligands targeting CHRM1, CHRM3, CHRM4 (Novartis, 3055)
Link: https://pubchem.ncbi.nlm.nih.gov/compound/3055
Set type: drug perturbation
Association: gene-drug perturbation associations by differential expression of gene following drug perturbation
Measurement: gene expression by RNA-seq

Increased expression (14):
- CIB1 (calcium and integrin binding 1)
- APRT (adenine phosphoribosyltransferase)
- MT1E (metallothionein 1E)
- CSNK1E (casein kinase 1 epsilon)
- COX5B (cytochrome c oxidase subunit 5B)
- RPLP1 (ribosomal protein lateral stalk subunit P1)
- RPS19 (ribosomal protein S19)
- CST3 (cystatin C)
- RPL35 (ribosomal protein L35)
- RPL31 (ribosomal protein L31)
- RPS21 (ribosomal protein S21)
- MDH2 (malate dehydrogenase 2)
- RPS10 (ribosomal protein S10)
- RPA3 (replication protein A3)

Decreased expression (1):
- SEH1L (SEH1 like nucleoporin)
